Organism: Homo sapiens
Source: Enrichr library LINCS L1000 Chem Pert
Set type: genes differentially expressed after treatment with a drug or compound
Resource: https://clue.io/

Up-regulated or higher (77):
AAK1 AASS ABCC8 ADH5 ADK AKAP13 ANXA2P2 AP2S1 AP3S2 APEH ARHGEF6 ARPP19 ASAH1 ASGR1 ASRGL1 ATP6V1E1 BLOC1S1 C2CD2L CASKIN2 CCL25 CCNC CD40 CD55 CDH3 CDHR1
CEP104 CHML CLN3 CPSF7 CTTN CYP3A43 DEPDC1 DHRS12 DNTTIP2 DPT DTL EID1 EIF4B ERLIN1 FBXO9 GNL2 GOLPH3 GRID2 GYS1 H2BC8 HDC HEY1 HUS1 IFI44L IGF2R
IL13RA1 KCNJ12 LLPH MVB12B NPAS1 NPY PAGR1 PCMT1 PRR5 RAB21 SHB SLC27A3 SNHG20 SPATA6 STAMBP STX1A SYNRG TMEM184B TPI1 TRIM13 TRPM3 UBE2C UBR7 WASHC3 XBP1
ZXDB ZXDC

Down-regulated or lower (77):
- ABI2 (abl interactor 2)
- ACAA2 (acetyl-CoA acyltransferase 2)
- ANKRD36BP2 (ankyrin repeat domain 36B pseudogene 2)
- APBB2 (amyloid beta precursor protein binding family B member 2)
- ARHGAP28 (Rho GTPase activating protein 28)
- ASAP2 (ArfGAP with SH3 domain, ankyrin repeat and PH domain 2)
- ASB4 (ankyrin repeat and SOCS box containing 4)
- ASB8 (ankyrin repeat and SOCS box containing 8)
- ATP5MJ (ATP synthase membrane subunit j)
- ATP6V0A1 (ATPase H+ transporting V0 subunit a1)
- ATP8B2 (ATPase phospholipid transporting 8B2)
- ATXN2L (ataxin 2 like)
- B4GALT7 (beta-1,4-galactosyltransferase 7)
- BATF (basic leucine zipper ATF-like transcription factor)
- C1orf54 (chromosome 1 open reading frame 54)
- C2CD2 (C2 calcium dependent domain containing 2)
- CA12 (carbonic anhydrase 12)
- CA14 (carbonic anhydrase 14)
- CACYBP (calcyclin binding protein)
- CASP2 (caspase 2)
- CBFA2T2 (CBFA2/RUNX1 partner transcriptional co-repressor 2)
- CCHCR1 (coiled-coil alpha-helical rod protein 1)
- CDK2 (cyclin dependent kinase 2)
- CDS2 (CDP-diacylglycerol synthase 2)
- CFLAR (CASP8 and FADD like apoptosis regulator)
- CHRDL1 (chordin like 1)
- CLPX (caseinolytic mitochondrial matrix peptidase chaperone subunit X)
- CNTLN (centlein)
- COPS7B (COP9 signalosome subunit 7B)
- COPS8 (COP9 signalosome subunit 8)
- CR2 (complement C3d receptor 2)
- CRK (CRK proto-oncogene, adaptor protein)
- CSTF1 (cleavage stimulation factor subunit 1)
- DAPK2 (death associated protein kinase 2)
- DLGAP1 (DLG associated protein 1)
- DLGAP4 (DLG associated protein 4)
- DNAJC9 (DnaJ heat shock protein family (Hsp40) member C9)
- DPY19L2P2 (DPY19L2 pseudogene 2)
- DPYD (dihydropyrimidine dehydrogenase)
- DRAM1 (DNA damage regulated autophagy modulator 1)
- DSG2 (desmoglein 2)
- EIF4A1 (eukaryotic translation initiation factor 4A1)
- ENPP1 (ectonucleotide pyrophosphatase/phosphodiesterase 1)
- EP400 (E1A binding protein p400)
- EPRS1 (glutamyl-prolyl-tRNA synthetase 1)
- FAM120A (family with sequence similarity 120 member A)
- FAM131B (family with sequence similarity 131 member B)
- FCAR (Fc alpha receptor)
- GNB5 (G protein subunit beta 5)
- GOSR2 (golgi SNAP receptor complex member 2)
- GRK3 (G protein-coupled receptor kinase 3)
- KAZN (kazrin, periplakin interacting protein)
- LHX1 (LIM homeobox 1)
- LSR (lipolysis stimulated lipoprotein receptor)
- MYL9 (myosin light chain 9)
- NAXD (NAD(P)HX dehydratase)
- NOTCH1 (notch receptor 1)
- OXCT1 (3-oxoacid CoA-transferase 1)
- POLR1HASP (POLR1H antisense, pseudogene)
- PRB1 (proline rich protein BstNI subfamily 1)
- RPL39L (ribosomal protein L39 like)
- UGDH (UDP-glucose 6-dehydrogenase)
- WASF3 (WASP family member 3)
- ZNF821 (zinc finger protein 821)
- ZNF83 (zinc finger protein 83)
- ZNF839 (zinc finger protein 839)
- ZNF84 (zinc finger protein 84)
- ZNF93 (zinc finger protein 93)
- ZNHIT1 (zinc finger HIT-type containing 1)
- ZNRF4 (zinc and ring finger 4)
- ZP2 (zona pellucida glycoprotein 2)
- ZPBP (zona pellucida binding protein)
- ZRSR2 (zinc finger CCCH-type, RNA binding motif and serine/arginine rich 2)
- ZSCAN12 (zinc finger and SCAN domain containing 12)
- ZSCAN16 (zinc finger and SCAN domain containing 16)
- ZZEF1 (zinc finger ZZ-type and EF-hand domain containing 1)
- ZZZ3 (zinc finger ZZ-type containing 3)

Gene set: CPC006 PL21 6H-uk 356618-10.0
